Organism: Homo sapiens
Source: Enrichr library Sciplex Drug Perturbation Signatures 2025
Set type: genes differentially expressed after treatment with a drug or compound
Resource: https://jaspar.elixir.no/

Up-regulated or higher (498):
ACTG1, ACTN4, ACTR3, ACTR3C, ADAR, ADCY8, AFF1, AFG2A, AGO2, AHCYL1, AIG1, AKAP10, ALDH1A1, ALDH1A2, ALG8, ANKRD17, ANKRD23, ANKRD26, ANO6, AOPEP, API5, APPBP2, ARFIP1, ARHGAP35, ARHGAP6,
ARHGEF2, ARID1A, ASCC3, ATP5F1D, ATP5IF1, ATRX, ATXN2, ATXN7L1, BABAM2, BAIAP2L1, BCL2L1, BCL7C, BCLAF1, BCR, BLTP2, BRD10, BRD7, BRIP1, BSG, BST2, CAB39, CAMK2G, CAMTA1, CAPZB, CAVIN1,
CBX1, CBX5, CCDC12, CCDC91, CCNI, CCNT2, CD151, CDCP1, CDKAL1, CENPB, CENPF, CEP170, CEP192, CHAF1A, CHCHD3, CHD1, CHD4, CLSTN1, CMBL, CMC4, CMTM4, COA1, COCH, COG5, CORO1C,
COX15, CPED1, CPSF4, CREB1, CREBBP, CSDE1, CSTPP1, CTNNB1, CUX1, CYCS, DARS1, DCAF6, DDB1, DDX10, DDX17, DDX46, DDX55, DDX6, DENR, DHRS3, DLGAP4, DMXL1, DNAAF9, DNAJC11, DNM2,
DOCK11, DPP9, DSG2, DST, DTL, DYNC2I1, E2F3, EGFL7, EHBP1, EIF3E, EIF3I, EIF4B, EIF4G2, ELAPOR2, ENO1, ENOSF1, ENSA, EP400, ERBIN, ERC1, ERC2, ESYT1, EXO1, EXOC4, EZR,
F8, FAM13A, FAM178B, FAM184A, FAM193A, FAM20B, FAM222B, FANCI, FBXL17, FBXL20, FER, FERMT3, FGF13, FGGY, FHIT, FLNA, FLNB, FN1, FRYL, FTL, FUS, GAB3, GALNT10, GALNT11, GAPDH,
GATA1, GCNA, GLYR1, GNGT1, GOLGA4, GPC5, GPR137, GRIK1, GRINA, GTF3C1, GTF3C4, H2BC11, HBA1, HBG1, HBG2, HCFC1, HERC1, HMBS, HMGA1, HNRNPA1, HNRNPUL1, HSP90B1, HUWE1, IGF2BP2, IGFBP4,
ILF3, IMMP2L, INPP5B, INTS9, INVS, IPO7, IQGAP2, ISG20L2, ITGB3BP, ITM2C, IWS1, JUP, KATNAL1, KCNH8, KDM4B, KDM5B, KEL, KHSRP, KIAA0513, KIF13A, KIF18A, KIF2A, KMT2A, KMT2C, KPNA1,
KPNA6, KRT8, KTN1, LAMTOR4, LARP4B, LDAH, LDHA, LMNA, LNX1, LOC112694756, LONP2, LRIF1, LRIG2, LRP10, LTBP4, LTN1, LYN, MAGEB2, MAML3, MAPK8IP3, MAPKBP1, MAX, MCF2L2, MECP2, MED13L,
MED27, MELK, MFSD12, MKLN1, MLLT10, MOB1B, MOGAT1, MON2, MPRIP, MTHFR, MUSK, MYDGF, MYH9, MYO1E, MYO3B, N4BP2, NAA25, NABP1, NAPG, NBAS, NCAPD2, NCOR2, NDRG1, NEK1, NFIA,
NFYC, NLRP1, NMU, NOL4L, NOP56, NOP58, NPLOC4, NPRL3, NQO1, NR2F2, NRIP1, NSD2, NUBPL, NUCB1, NUMA1, NUP107, NUP160, NUP214, NUP54, OLA1, OXNAD1, P2RX1, P4HA1, PA2G4, PARG,
PBX1, PCDH9, PCGF5, PCMTD1, PDCD6IP, PDE4D, PDE8A, PDSS1, PDZD8, PFKFB4, PFN1, PHB1, PHF19, PHF20, PHGDH, PHIP, PI4KA, PIP5K1A, PITX1, PKM, PLEC, PNISR, POGZ, POTEF, PPIL2,
PPM1H, PPP1R9B, PRDM2, PRDX5, PRKDC, PRKN, PRR14L, PSMB1, PSMB5, PSMB7, PSMD1, PTH2R, PTPRA, PXDN, QKI, QPRT, RAB10, RAB28, RAB5A, RAB6A, RABEP2, RAD51B, RALGAPA1, RB1CC1, RBM39,
RBPJ, RCOR1, RCOR3, RELN, RFC2, RFC3, RFX2, RIC1, RLF, RNF168, RORA, RPL11, RPL13A, RPL14, RPL18, RPL23, RPL30, RPL32, RPL35A, RPLP0, RPN2, RPS11, RPS14, RPS20, RPS21,
RPS23, RPS24, RPS3, RPS5, RPS6KA3, RPS6KB1, RPS8, RPS9, RRM1, RSF1, RSL24D1, RSRP1, RYBP, SCG3, SDCCAG8, SECISBP2L, SELENOF, SENP1, SETX, SF3A3, SF3B1, SFXN2, SGMS1, SIPA1L3, SLC11A2,
SLC19A1, SLC22A23, SLC23A1, SLC25A21, SLC25A37, SLC30A8, SLC30A9, SLC35E1, SLC39A11, SLTM, SMARCC1, SMARCC2, SMCHD1, SNX14, SNX4, SOS2, SPCS3, SPIDR, SPPL2A, SPRED1, SPTBN1, SQSTM1, SREBF2, SRRM2, ST3GAL2,
STAG2, STAU2, STK24, STK38, STRBP, STX17, STYXL1, SUMF1, SYT1, SYTL2, TAF3, TANGO6, TAX1BP1, TBC1D5, TBC1D8, TBCA, TBCK, TBK1, TCP1, TET1, TFDP2, TFPI, TFR2, TGFBR1, THRB,
TIAM2, TKT, TLE5, TLK2, TLN1, TMBIM6, TMEM101, TMEM116, TMEM117, TMEM135, TMEM87A, TOP1, TPI1, TPM4, TPST2, TRA2B, TRAPPC9, TRIM28, TRIM33, TRIM37, TRIP12, TUBB, TXLNA, TXNIP, TXNRD2,
U2SURP, UBAC1, UBC, UBE2E1, UBE2E3, UBE2I, UBE2L3, UBE2M, UBE3C, UBR2, UBR4, UBR5, UGGT2, UIMC1, USP15, USP34, VAPA, VIM, VPS13B, VPS13C, VPS13D, VPS41, VSIR, WDHD1, WDR26,
WDR33, WDR59, WWOX, XIAP, XPO1, XPO7, XRCC6, YDJC, YWHAB, YWHAE, ZBTB20, ZBTB43, ZCCHC7, ZFAND6, ZFR, ZMYM1, ZMYM4, ZMYND8, ZNF106, ZNF160, ZNF43, ZNF638, ZNF782

Down-regulated or lower (499):
AAK1, ABCB8, ABHD2, ABI2, ABL1, ABL2, ACACA, ACAP2, ACBD3, ACBD6, ACSL3, ACSM3, ACSS2, ADAM10, ADGRB3, AFDN, ALPK1, ANK1, ANKIB1, ANKRD11, ANTXR2, ANXA11, AP2B1, AP3B1, APOC1,
ARGLU1, ARHGAP11B, ARHGAP21, ARID1B, ARID3A, ARIH2, ARL15, ARPC5, ASAP1, ASH1L, ASXL2, ATAD2, ATAD2B, ATF5, ATP13A3, ATP2C1, ATP5F1C, AVL9, BACH2, BCAT1, BMP2K, BRAF, BRI3BP, BTF3L4, BZW2,
CALU, CAPN15, CAPN2, CAPRIN1, CASS4, CCDC32, CCDC57, CCDC88A, CCM2, CCT6A, CD2AP, CDC123, CDC14A, CDC37, CDC42BPA, CDIN1, CDK12, CDK17, CDK5RAP2, CDR2, CENPP, CEP290, CEP83, CEP85L, CFLAR,
CHD7, CHKA, CLASP1, CMIP, CNKSR3, CNOT10, CNOT4, CNST, COMMD10, COMT, COPB1, COXFA4, CR1L, CREB3L1, CREB3L2, CRK, CRPPA, CSPP1, CTBP2, CTNNA1, CUL5, DDHD1, DDX1, DDX5, DENND4C,
DENND5A, DHDDS, DIAPH1, DIAPH3, DLGAP3, DNA2, DNAJC2, DNAJC5, DNMT1, DOCK6, DOCK8, DSCAM, DTNBP1, DYM, DYNC1H1, ECPAS, EFTUD2, EIF2AK3, ELL2, ELOF1, ELOVL6, EP300, EPB41, EPC2, ERI3,
ERP44, ESRRB, ESYT2, EVI5, EXOC6, EYS, EZH2, FAF1, FAM135A, FAM13B, FAM168A, FANCC, FBXL13, FBXO28, FBXO42, FDFT1, FDPS, FKBP5, FNDC3B, FOXN2, FZR1, GAB2, GABPB1, GABRG3, GALNT2,
GARRE1, GATAD2A, GATAD2B, GCN1, GFOD1, GFPT1, GGA3, GIGYF2, GLG1, GMCL1, GNAQ, GNPDA1, GOLPH3, GON4L, GORASP2, GPHN, GRB2, GSE1, GSK3B, GTF2H1, HADHA, HBP1, HBS1L, HERC2, HERC4,
HIC2, HIF1A, HIP1, HOMER1, HS2ST1, HSP90AA1, HSPG2, HYCC1, IARS1, IGF2BP3, IGF2R, ILRUN, INSIG1, IQGAP1, ITCH, ITFG2, ITGA5, ITSN2, JARID2, KDELR1, KDM2A, KDM6A, KHDC4, KHDRBS1, KIAA0232,
KIAA0586, KLHL8, KNL1, KPNB1, KRIT1, LARP1, LCLAT1, LDLR, LEPROT, LIN9, LMAN2L, LONP1, LPCAT3, LRBA, LRPPRC, LRRC8B, LSM14A, LUC7L3, LYRM4, MACC1, MACO1, MAML2, MAP1B, MAP3K2, MAP3K20,
MAP3K5, MAP4, MAP4K3, MAPK1, MARCHF3, MARCHF6, MARCHF7, MARK3, MARK4, MBD4, MBD5, MBOAT2, MCM6, MCU, MDC1, MDN1, MEIS2, METAP1, MFGE8, MFN1, MFSD11, MICU1, MIMS1, MLEC, MLXIP,
MMS19, MMS22L, MOB3B, MPDU1, MPZL1, MRPS16, MRPS18B, MTBP, MTHFD1L, MTIF2, MTO1, MYB, MYO1D, NBEAL1, NCOA6, NDC1, NDE1, NDUFAF6, NFATC2IP, NFATC3, NGLY1, NRF1, NT5C2, OSBPL3, OSBPL8,
OSBPL9, PABPC1, PACSIN2, PAICS, PAIP2, PCGF6, PCLAF, PCNX4, PCSK6, PDS5A, PDXK, PEAK1, PFKFB3, PHACTR2, PHACTR4, PHF21A, PHLPP1, PHTF2, PIAS1, PICALM, PIGC, PIGK, PIK3C2A, PIK3CB, PIK3R4,
PKIB, PKN2, PKP4, PLCL1, PLIN4, POFUT3, POLH, POLR1B, POM121, POM121C, PPA2, PPIB, PPM1E, PPP1R12A, PPP2R2D, PPP2R5A, PPP6R1, PPP6R2, PRKAA1, PRKCA, PRKCB, PRKCQ, PRKCSH, PRKRIP1, PRPF40A,
PRRC2A, PRRC2C, PSMD7, PSME4, PSTPIP2, PTPRJ, PUM1, PUM3, QPCTL, R3HDM2, RAB40C, RABGAP1L, RABL6, RAD21, RAD9A, RAI1, RAPGEF1, RB1, RBM19, RC3H1, RFWD3, RHEB, RHOBTB3, RHOH, RHOT1,
RICTOR, RMND5B, RNF115, RNF145, RNF149, RPL12, RPL23A, RPL31, RPL7A, RPS2, RPS7, SACK1A, SAMSN1, SAP130, SBF2, SCAND3, SCFD2, SEC11A, SEC24B, SEC31A, SEH1L, SEL1L3, SEMA4B, SENP5, SERF2,
SERGEF, SERINC3, SESN2, SETD2, SFMBT2, SFPQ, SH2B3, SH3GL1, SH3GL3, SIPA1L1, SKI, SLC16A1, SLC17A5, SLC20A1, SLC20A2, SLC24A4, SLC25A15, SLC25A33, SLC2A3, SLC30A5, SLC37A3, SLC38A1, SLC6A6, SLC7A11, SLCO2B1,
SLF1, SMAP2, SMC4, SMYD3, SNX9, SORBS1, SOS1, SOX6, SPATS2, SREK1, SRSF4, SSBP2, SSH2, SSX1, STAT5B, STXBP5, SYNJ2, SZRD1, TAC4, TAF15, TAOK1, TAPBP, TASOR2, TBC1D31, TBC1D4,
TBL1X, TCAIM, TCF12, TCF7L2, TENT2, TET2, TET3, TFCP2, TFRC, TGFB1, TGFBR3, THOC2, TIMP1, TM7SF3, TMEM41B, TNFAIP8, TNIK, TNPO2, TNPO3, TOPBP1, TOR1AIP2, TOX4, TPX2, TRAP1, TRAPPC12,
TRIM38, TRPM7, TUSC3, TUT4, UBA1, UBA6, UBAP2, UBE2D2, UBE2H, UBE2O, UBE2Z, UBR1, UBXN7, USP32, USP33, USP37, USP6NL, UTP20, VAC14, VCP, VPS35, VTI1A, VWA8, WASF2, WASL,
WDFY2, WSB1, WTAP, WWC2, XKR3, XRCC2, YARS1, YEATS2, YWHAZ, ZBTB11, ZC3HC1, ZDHHC14, ZEB2, ZFAND3, ZNF207, ZNF3, ZNF367, ZNF445, ZNF609, ZNF618, ZNF644, ZNF800, ZRANB3, ZSWIM6

Gene set: K562 IOX2 10UM 24H
